Perturbed factor: ARID1A (DataSet_01_109)
Species: Homo sapiens
Database: KnockTF
Method: differential expression after knockdown or knockout of a transcription factor or cofactor; direction is not given

Most changed genes, in the source's order (500):
PRSS23, TMED5, CXCL8, TXNDC12, TRIM8, MAPK6, GDF15, SMAD3, PPDPF, CDK6, DUSP3, STK39, SH3PXD2A, GBE1, CAV2, SRF, SDC4, KDELR2, UAP1, TMEM9B, DDAH1, NUAK1, RC3H2, TMEM9, FZD6,
DNAL4, TMEM154, TFAM, IL1A, CKS1B, CTSV, COX10, ARL5A, CEMIP, HIVEP2, KCTD20, FAR1, KLF2, FAM114A1, FAM32A, ATP6AP2, FOXQ1, ZFP90, UBAP2L, GJA1, ZNF462, AGTRAP, KCNS3, TESK1, APPL2,
TMEM200A, RHOBTB3, RAB2B, UBE2Q1, ZCCHC14, MUL1, CLTC, CBLB, RND3, MOK, HSPA9, ZBTB4, ABHD17C, PHB1, BFAR, NAMPT, FERMT2, RAI14, FAM117B, MAP4K5, PFDN1, ASAP1, SRPRA, MEF2D, GLRX,
FAM234B, LIFR, FBXO8, EFCAB14, TMA7, TOR1B, RSL24D1, FADD, GYG1, FAM120AOS, PPM1F, RAB40B, FBXO28, B4GALT5, WRAP73, ELP4, SPOCK1, SNAP23, CRKL, DCP1A, ID3, KLHL24, PBX3, LSM6, TRMT6,
NPC1, TRAM2, TMEM150A, COL6A1, ADM, LIMCH1, LOC339535, YWHAE, GARRE1, ELK1, VGLL4, PPP1R14B, LUM, SERP1, LMBR1, TLE5, ATXN2, NUDT21, SMAD5, ZNF609, USP6, GLTP, PRICKLE2, NCOA7, SMAD6,
SECISBP2L, AMTN, RAB5C, GGNBP2, PDGFRB, SRPK1, BBX, PABPC4L, MFAP1, NEXN, STK38, DAB2, ARID5B, MUC1, LRIG1, HSPA14, PTGS2, SMARCD1, MARCKSL1, IL1B, LOC284648, RASD2, CYRIB, NOTCH1, PACS1,
THBS1, DMAC2, PAPPA, HMGB2, RIN2, DARS2, GABARAPL1, CCDC86, SERPINB2, TDRD10, MAST2, GPR87, PTS, SHROOM3, ATP5MC1, RFX5, GLTPD2, CDCA8, FOXO4, SUPT4H1, OTUD6B, PRELID1, ANXA8L1, COQ3, ETV6,
PGK1, RYBP, TMEM167B, CEBPB, PLAAT4, TMEM44, FBXL2, SNORD96A, MSRB3, PRRC1, NEK1, TSC22D2, CRISPLD2, AKR1C3, NAP1L5, TIMM10, RNF44, PCED1B, SRP72, PSMD9, RNU6ATAC, DNAJB6, CCN2, SMARCE1, CNN1,
IFT20, SPIRE1, PPME1, GINS3, OAT, NFKB1, EIF5A2, RHOB, CDKN1A, PPCS, TFPI, TUFT1, MSC, PSMD5, LEPROT, PDXK, TET1, FOXN2, ZNF770, SLC31A1, EHD1, PCSK7, POLA1, JPT1, MT1F,
TRIM56, FOXJ3, LMTK3, MAP4K2, HOXA5, CREBZF, ZC3H12C, CYP1B1, RDX, ICMT, ATOSB, OSMR, GBP1, SLC2A12, SCRN1, SESN1, IER3, DHRS3, PPP1R13L, UBAP1, SLC66A3, PELP1, ATP1B1, EAF1, ATOSA,
PBX2, KDM5B, SUMF2, CEBPD, HNRNPUL2, SAE1, MEMO1, ATP5PF, SCAF4, PDE7B, OAZ2, BAZ2B, SMAP2, LYPLA1, STAG1, STARD3NL, TXNRD1, RPN2, RSBN1, TGFB2, ABHD3, RBL2, CYTH1, HBEGF, STAMBPL1,
SGMS2, BBS1, WSB2, SURF4, AGO2, JAK1, RPP40, PTEN, ANKRD37, STXBP3, SSTR1, CEMIP2, GLCE, MFSD6, ARID2, MFSD11, RPL29, FLJ42627, SEPHS1, VGLL3, CYP24A1, ZFC3H1, CCNG2, FRMD4A, ASF1B,
FAM107B, THAP10, STC2, AKNA, FOXA1, PLCG1, B4GALT3, ITGA2, UCP2, HAPLN3, ANKLE2, PTGR3, NEDD4L, CRTC3, RUSC2, FAM167A, CYP3A5, KIF3A, TMTC3, SWAP70, MAP2K1, PPM1D, SLC35F5, CD55, TP53INP1,
EEF2K, HOXA10, ALOX5AP, GALNT2, PHACTR4, ZFYVE26, NAA60, MED29, CDR2, SHROOM2, SAP30, ZNF529, SGTA, ZNF260, PSMG2, SEC24A, TMEM220, DHRS1, LOC654342, ST6GALNAC5, CLEC16A, IGFBP5, CLASP2, HNRNPA0, TNFRSF21,
MAGED1, GNAI1, SIK3, RAB4A, ACER3, IL6, ANKRD52, MIR371A, EFHD2, FMN2, CDKN3, TMEM214, ZBTB20, ADAM17, NFE2L1, KBTBD2, TNIP1, SKI, PGM2L1, SNORD124, NFKBIZ, RAB22A, ZDHHC7, SPOPL, TMEM127,
RPRD2, GTF3A, NCAPG, NRIP3, CPOX, MIR543, LHFPL2, BTG1, UTP4, TTL, TMEM167A, POMT2, MDN1, KYNU, GHITM, IQGAP3, MIX23, MXD1, PAPSS2, NINJ1, SAT1, FOXC1, SGPL1, GNA11, CDC20,
KIAA0408, ZBED4, ITGB3, ARL16, DUSP5, CBX7, TPST1, TTC27, GLS, ATP2B4, RNF31, WWTR1, IL1RAPL1, GMNN, LRRC57, FJX1, KRT80, GPATCH2, NKIRAS1, KIF3C, GMFG, CHD4, CHRDL2, AVPR1A, NME7,
DAAM1, RABGAP1, PSMD6, DNAJC24, DUSP1, ATL3, TXK, REXO2, TRIB1, PLS1, FLACC1, LOC375190, RBP1, ABTB1, TBC1D2B, SNRK, LHB, EPB41L5, UBE4B, DEFB129, WNT5A, MXD4, LOC730755, PIP4P2, TANC2,
ZBTB7C, CD163L1, TMEM185B, TSEN2, NOMO3, CANT1, ARL6IP1, IRS2, TBC1D9, MTFR1L, RRAD, PHF21A, SASH1, MIR1295A, ARHGAP15, NFKBIA, KRT17, MIR320B2, UGT1A9, CYB561A3, TMEM41A, FAM78A, GOLT1B, ORMDL2, TMEM106C,
ABHD6, FICD, TENT5C, SH3PXD2B, ALPK2, USP37, TOM1, LOC440900, PIMREG, PLSCR1, BMP2K, PHLPP2, GOT1, PSKH1, TSC22D4, PIK3IP1, PDIK1L, CERCAM, MON1B, STK40, ADAMTS6, PREPL, MEPCE, TULP3, TENT5B
